# CPC006 VCAP 24H-mln2238-10.0

Organism: Homo sapiens
Source: Enrichr library LINCS L1000 Chem Pert
Set type: genes differentially expressed after treatment with a drug or compound
Resource: https://clue.io/

Up-regulated or higher (224):
AASS, ABAT, ABCA1, ABCF2, ACTB, ADAM11, ADCYAP1, ADIPOR1, AFAP1, AGO2, AHSA1, AK2, AKAP8L, AKAP9, AKR1B1, ALDH3A2, ALDOB, AMT, AMZ2, ANKRA2, ANKRD12, ANKRD17, ANXA2P1, ANXA2P2, APEH,
APMAP, APOE, APPBP2, AQP1, ARHGAP22, ARHGAP35, ARHGEF2, ARHGEF3, ARID5B, ASCC1, ASIC2, ASMTL, ATG10, ATP11A, ATP5F1D, ATP5MJ, AURKA, BAP1, BGN, BMP7, BNC2, BSPRY, BUB1, C11orf71, CACNG4,
CACNG5, CALCRL, CALM1, CALU, CAPN10, CAPRIN1, CCDC25, CCDC59, CCND1, CCR9, CD52, CD81, CDH10, CDHR1, CDKN1C, CDX1, CEACAM1, CELF3, CENPC, CEP170, CEP72, CETN1, CFH, CHMP1B, CLEC16A,
CLN3, CNMD, CNPY2, COL11A2, COPZ2, COQ8A, COX7C, CPNE6, CRAT, CREM, CTBS, CTSS, CYLD, DARS1, DCLK1, DDX18, DENND5B, DICER1, DMD, DNAH6, DPM2, DPT, DTL, DTNA, DVL1,
EDEM3, EFCAB11, EIF1AX, EML3, EP300, EPAS1, ERGIC3, ERLIN1, ESR1, ETV2, FAM234B, FBXL12, FKBP1A, FOSL2, FOXC2, GABRB3, GAPDH, GLI2, GLRX3, H3-3B, HADHA, HAVCR1, HAX1, HBB, HEMK1,
HIC2, HLA-DRB4, HLF, HNF4G, HNRNPA3, HOMER2, HSP90B1, HSPH1, ICA1, IGSF9B, IQCH, ITGA2B, ITGB5, JPT2, JUN, KANSL2, KCNJ12, KERA, KIF15, KLHL21, LAMB4, LAP3, LOXL1, LOXL2, LRRC14,
MAP2K2, MAP3K7, MAP4K5, MBNL1, MELK, MPC2, MPIG6B, MRPL11, MSX1, MTCL2, MVB12B, NABP1, NOX4, NOX5, NPC1, NPFF, NPHP4, NQO2, NREP, NRP2, NRXN2, NTRK2, OAT, P4HTM, PHGDH,
PKLR, PKP3, PNMA2, PNOC, POLD4, POLG2, PPID, PPIL2, PPP1R9A, PRCP, PSIP1, PSMD9, PTGDR, PTK2B, PTMA, PTPRC, PUS7L, RABL6, RER1, RFC2, RITA1, RNMT, SH3BP5, SKIC2, SLC19A4P,
SLC37A4, SMC1A, SMG7-AS1, SPACA9, SPAG7, SPDL1, ST18, STIMATE, SYK, SYNGR3, TADA3, TAF4, TBC1D1, TCP11L1, TEX41, TGFB3, TPI1, UBE3B, UBQLN2, VWA7, WASHC3, WWC2, ZFAND5, ZNF586

Down-regulated or lower (234):
ABCD1, ABHD6, ACO2, ACOT7, ACSL5, ADAM5, ADD3, ADGRA2, ADI1, ADM, AFF1, AGGF1, AGK, ALDH4A1, ALDH6A1, ALDH9A1, ALDOA, AMBN, AMD1, AMH, ANAPC5, ANGEL1, ANK2, ANKRD13C-DT, ANXA2,
ANXA2P3, APAF1, APPBP2, ARHGAP35, ARHGDIB, ARL4A, ARMC8, ART3, ASB1, ASGR2, ATP2A3, ATP5MJ, ATP6V0A2, ATP6V0C, ATP6V1D, AUH, AURKA, BABAM2, BAD, BAX, BCAP29, BCAT1, BCL6, BHMT2, BID,
BIN1, BLVRA, BMAL1, BRD3, BTN3A1, C2CD2, CADM3, CAPN6, CCPG1, CD14, CD47, CD68, CD84, CDC14A, CDC16, CDC5L, CDH18, CDHR5, CDK2, CDKL5, CDR1, CEACAM7, CES3, CETN3, CHAD,
CHIC2, CHKB, CHL1, CHRNA5, CHST3, CLEC1B, CLEC5A, CLIC4, CLINT1, CLTB, CLUL1, CMA1, CMPK1, CNOT4, CNTFR, COL5A1, COLQ, COPB2, CORO1A, CPNE3, CROCC, CRYAB, CSPG4, CSTF1, CTNNA1,
CTSE, CYB5R4, CYP1A1, DAXX, DDO, DDX17, DDX3X, DEGS1, DENND3, DENR, DEPP1, DHRS7B, DKC1, DLK2, DNAH3, DNAJC9, DOT1L, DPT, DUSP3, EFCAB14, ELAVL2, ELK1, ENC1, EPB41L4B, ERBB2,
FBN2, FBRS, FBXO11, FBXW4P1, FEV, FHL1, FN3K, FOLH1, FRAT1, FTSJ1, FXR1, GABPA, GABRA5, GABRG2, GABRP, GABRR2, GARNL3, GFI1B, GFRA3, GGA3, GGNBP2, GK, GLRA2, GPATCH3, GPR107,
GPR135, GPR161, GRB10, GRB14, GRIN1, GRK3, GUK1, GZMH, GZMK, H2AC8, H2BC8, HAO1, HESX1, HILPDA, HLA-DRA, HNRNPC, HROB, ID2, IFRD2, IFT122, IKBKB, IL1R1, ILRUN, ITGB5, JADE2,
KCNJ13, KCNJ14, KCNK15, KIFBP, KYAT3, L1CAM, LAGE3, LINC01565, LRRC41, LSR, MAPKAPK2, MYL9, NET1, NGRN, NIBAN1, NNT, NR2F6, NT5DC2, NUS1P3, OXCT1, P4HA2, PIK3R3, PIP4K2B, PLCB3, PLEKHH3,
PROS1, PSME2, PTGER4, PTK2, RAB27A, RECK, RRP12, RXYLT1, SGF29, SMNDC1, SNCA, SPTAN1, ST3GAL5, STAT5B, STXBP1, TGFBR2, TIMM17B, TP53BP1, TRAPPC6A, TRIB1, TSLIG2, UFM1, VIPAS39, ZC2HC1C, ZMYM2,
ZNF783, ZNF79, ZNF821, ZNHIT2, ZNHIT6, ZSCAN12, ZSCAN16, ZYX, ZZEF1
